# LJP006 SKBR3 24H-WZ-4-145-0.04

Organism: Homo sapiens
Source: Enrichr library LINCS L1000 Chem Pert
Set type: genes differentially expressed after treatment with a drug or compound
Resource: https://clue.io/

Up-regulated or higher (59):
LYZ, NCOA3, CRISP3, TFPI, CMAHP, CPS1, HBB, KDSR, HBD, LAPTM4B, TARP, HOPX, ACTA1, DUSP5, FOLR1, KRT2, CST3, CD55, CYP26B1, KYNU, APOD, STOM, DAPK1, GAS1, S100P,
DKK2, TGFBR3, DKK1, BASP1, HOXC6, STS, TSPAN8, ADGRG1, BCL11B, SERPINB1, CSF2RB, RHOB, AQP3, RAB9A, HSPB8, OPN3, ATP2B4, DAB2, CALML5, DPP4, MAFB, CITED2, REEP5, CPM, MAFF,
PERP, MVP, KRT1, CTSG, TICAM1, CASP10, AFF1, TSC22D3, PLIN2

Down-regulated or lower (45):
BIRC5, CKS2, GRIA2, IGHD, GAL, TMPO, LAMP3, TOP2A, SPON1, GINS2, EIF5A, CDKN3, PCDH9, YKT6, NID2, SCG5, PLK1, ASNS, H4C3, PEG10, AK4, FBN2, RRM2, ETV1, GNAS,
FABP5, NUSAP1, HMMR, UCHL1, NETO2, GPX3, UBE2S, TUSC3, DOCK4, PBK, ANP32E, CA12, PTHLH, NEBL, AURKA, CCNA2, MAOA, PTTG1, UBE2C, NME1
